Organism: Homo sapiens
Source: Enrichr library RNAseq Automatic GEO Signatures Human
Set type: genes differentially expressed between conditions of a GEO RNA-seq study

Up-regulated or higher (250):
RPL38, RPL27A, ANAPC11, TBCA, HCFC1R1, RPS7, UBB, ATP5MJ, OST4, CCNK, HNRNPD, SNRPG, NFU1, PSG2, H3C11, COA6, RPLP2, RPS29, PTMA, MRPL33, TMA7, RPL34, BOLA2B, TOMM6, ARPC2,
MT-CO3, MRPS21, CHCHD2, RPS6KA6, MT-ND4, H2BC12, MGST1, RPLP1, RPL18, TBC1D8B, TPM2, RPS25, H3-3B, ZCRB1, NDUFC2, TAF15, PDCD5, CXCL8, CHCHD10, FAU, NPM1P40, DCUN1D5, DDT, RPS13, LGALS1,
MT-ND1, MT1X, PRR13, ATP5MC1, RPL36AL, SNRPD3, MTATP6P1, ZNF302, RPS21, SEC61B, DTYMK, ATP5F1E, RPL9, MT-CO1, RPS23, STMP1, PRR11, MT-ND4L, ATP6V0C, MT-ND5, H4C11, SNRPC, C5orf63, RSL24D1, SERF2,
C19orf53, COX5A, RPL27, SNRPF, NDUFA3, FGF23, PHB2, RPS18, RPS26, CFAP68, HSPE1, HMGB1, GSTP1, H2AC19, RPS27, LDOC1, CCDC59, SH3BGRL3, MRPL57, DPM3, NDUFB1, SINHCAFP3, ATP5MG, NPC2, MIF,
GCSH, DAZAP2, RPL37, DBI, NHP2, EIF1, CRIP1, H2AC6, PTTG1, COX6A1, DYNLRB1, TRMT112, TMSB4X, POLR2I, RPL24, PIN4, ATP5ME, RPS28, MT-ATP6, RPL39, RPS20, MUC5B, COX6B1, RPL31, SEC61G,
SNRPA, ATP5MF, RPL19, NDUFC1, PET100, TXN, BBIP1, S100A10, POLR2L, NPM1, TPT1, MAFF, POLR2F, MT-ND6, FABP5, PPIA, HNRNPA3, CXCL1, ATP5MK, RPL29, PCBD1, ORMDL2, MUC5AC, H2AC17, PLBD2,
TOMM7, TCF7L2, RPL23A, MTND1P23, RPS24, FTL, RPS11, RPL41, RPSA, NDUFB10, FKBP1A, SLIRP, COX17, H2BC21, GNG5, RPL12, RPL28, DUT, UBQLN2, RPS17, NDUFA12, EIF3K, S100A6, RPS27A, NDUFA1,
RPL21, S100A11, RPS10, NME2, MTLN, YBX1, PPDPF, RPL36A, RP11-325O24.5, RPL17, MGST3, KCNJ3, PFN1, HSPB1, RPL36, RPL10, PSMA4, H2AC12, WDR74, CKS2, MT-CYB, MRPL17, MT2A, MAGOH, MT-ATP8,
FNIP2, MT-ND2, RPL35A, COXFA4, SRM, POLR2K, TMEM258, UBE2V1, COX7B, RPL37A, UBE2C, RPL23, LST1, FKBP2, MT-CO2, PA2G4, CXCL5, COPS8, CUTA, MT-ND3, ZNF121, CFL1, C11orf98, FXYD5, RPL13A,
NEUROD2, COX8A, RPL22, BRI3, SF3B6, CSTB, BTF3, PLCG2, RPS16, NDUFAB1, ID3, UQCRB, ATP5MC2, MRPL3, RPL14, RPL26, COX7C, COX6C, CNFN, AC009299.4, NDUFB4, TOMM5, PPEF2, H2BC18, DRAP1

Down-regulated or lower (250):
INTS1, SYT12, ZNF282, CH17-296N19.1, OS9, USP11, CBS, DUSP1, MPRIP, IKBKB, ITGB5, NRP2, TRIM16, TUBGCP6, NOMO2, NUP210, RAB3D, USP5, PINK1, PRRC2B, APC2, RPS3A, EML3, GTF3C1, DCTN1,
AKR1C1, ARHGAP35, CH507-42P11.8, MARS1, RSAD1, MTRNR2L1, WASH5P, LAMB2, MAD1L1, GLP2R, INPPL1, MFN2, EDC4, TBC1D9, CTTN, DAB2IP, CELSR3, ZFP91-CNTF, H3P6, ST3GAL2, WDR27, DGKD, BICDL1, FRMD8, CAPN1,
ECE1, DUSP5, PCNT, SPTAN1, ZNF354B, CYTH3, KHNYN, SHROOM3, MTRNR2L6, DNAJC5, FBLIM1, MLEC, SCRIB, PSAP, TXNRD1, ENO3, MYH9, CTNNA1, FLNB, LETM1, DHRS3, NIBAN2, TRIM16L, PPP1R9B, UBE2H,
MAP3K6, ARHGEF18, PLEC, TBC1D4, GNL3L, SERINC5, SND1, WDR81, OBSCN, CCDC85C, DKK3, CCAR2, CYTH2, NOC2L, RP13-582O9.6, CUL9, RNF40, ABCC1, FLII, DAPK1, FADS2, NIBAN1, RAP1GAP2, SLC6A6, TBC1D8,
MEGF8, ABCA7, PLCG1, LLGL2, VPS39, CAD, ZNF445, ILRUN, PLXNB2, FOXK1, ACADVL, CTNNB1, PFKL, AARS1, FLCN, KLF13, PSD4, MACF1, RNF213, AKR1C3, ABL2, HEATR5A, IGF1R, ITPR3, NPLOC4,
IFT140, PDXK, NOTCH3, SIAE, CMTM4, MADD, PHGDH, TNFRSF10B, CES1, AKR1C2, POLG, TSPAN9, FABP5P7, HERC2, BIVM-ERCC5, HERC2P2, EPAS1, ZNF740, KIF13B, SMOX, KIF1C, NEK9, AMFR, MAFK, POLE,
SYNJ2, SNX17, PIEZO1, MTRNR2L8, RP11-438J1.1, RAF1, EPHA2, CNTNAP1, AC010970.2, MLXIP, CCDC57, FLNA, CARS1, TLN1, GNA11, LAMB3, CLSTN1, PLXNA1, KIF21B, MTMR3, CTSB, LAMB1, LBH, RAB11FIP3, CASTOR2,
STK11IP, CPNE1, CPS1, ATP8B2, IGSF3, EEF2, MIGA2, CDC42BPB, IGF2R, GALNT10, STAT6, HECTD4, SQSTM1, FKBP9, COL7A1, MYO1C, EID3, LAMA3, CCDC9B, BAG6, FOSL2, AC090094.1, PTPRJ, SLC3A2, PITPNM1,
PLEKHG3, HK1, RP11-958N24.2, VPS26C, SLC4A2, NEURL4, ATP5F1B, MYO1E, EFTUD2, RP11-574F21.3, CELSR2, CHPF2, COL12A1, GLG1, NUMA1, STRIP1, LRP1, RHOBTB2, CDS2, ENO1, SMOC1, WDR6, CLUH, DYNC1H1, TNFAIP2,
MAOA, SVEP1, UTRN, MBTPS1, ZFTRAF1, CLMN, CTDSP2, MYO18A, SLC38A10, ABCB6, CACNA1G, CPSF1, CLCN7, ARRB1, MTRNR2L12, GCC1, VAV2, INSR, DLG5, TNRC18, ZNF512B, RETREG2, PPL, FLYWCH1, RNF123

Set: Podocytes Glomerular Endothelial Vesicles GSE129883 1
Study: GSE129883
